Gene list: CPD001 PC3 24H-wortmannin-10.0
Species: Homo sapiens
Database: Enrichr library LINCS L1000 Chem Pert
Set type: genes differentially expressed after treatment with a drug or compound
Resource: https://clue.io/

Up-regulated or higher (51):
- AAMDC (adipogenesis associated Mth938 domain containing)
- ACO2 (aconitase 2)
- AKR1C1 (aldo-keto reductase family 1 member C1)
- ALDH1L1 (aldehyde dehydrogenase 1 family member L1)
- ANKRD26 (ankyrin repeat domain 26)
- APOOL (apolipoprotein O like)
- ARIH1 (ariadne RBR E3 ubiquitin protein ligase 1)
- ATF7IP (activating transcription factor 7 interacting protein)
- AURKB (aurora kinase B)
- BLK (BLK proto-oncogene, Src family tyrosine kinase)
- BRD3OS (BRD3 opposite strand)
- C6orf120 (chromosome 6 open reading frame 120)
- CAPN10 (calpain 10)
- CASKIN2 (CASK interacting protein 2)
- CASP6 (caspase 6)
- CAV1 (caveolin 1)
- CAV2 (caveolin 2)
- CCNA2 (cyclin A2)
- CCR1 (C-C motif chemokine receptor 1)
- CCR9 (C-C motif chemokine receptor 9)
- CDC45 (cell division cycle 45)
- CRH (corticotropin releasing hormone)
- DST (dystonin)
- DUSP22 (dual specificity phosphatase 22)
- DUSP3 (dual specificity phosphatase 3)
- DYRK2 (dual specificity tyrosine phosphorylation regulated kinase 2)
- EDA (ectodysplasin A)
- EI24 (EI24 autophagy associated transmembrane protein)
- EIF1AX (eukaryotic translation initiation factor 1A X-linked)
- ERG28 (ergosterol biosynthesis 28 homolog)
- FUBP1 (far upstream element binding protein 1)
- GJD2 (gap junction protein delta 2)
- GNAI2 (G protein subunit alpha i2)
- GRM5 (glutamate metabotropic receptor 5)
- GUF1 (GTP binding elongation factor GUF1)
- HDAC6 (histone deacetylase 6)
- IL13RA1 (interleukin 13 receptor subunit alpha 1)
- ITGB5 (integrin subunit beta 5)
- JAG2 (jagged canonical Notch ligand 2)
- JPT2 (Jupiter microtubule associated homolog 2)
- MARS1 (methionyl-tRNA synthetase 1)
- MYDGF (myeloid derived growth factor)
- NOX4 (NADPH oxidase 4)
- NPHP4 (nephrocystin 4)
- NPR2 (natriuretic peptide receptor 2)
- PPP1R14B (protein phosphatase 1 regulatory inhibitor subunit 14B)
- PROM1 (prominin 1)
- RAB11FIP2 (RAB11 family interacting protein 2)
- RELB (RELB proto-oncogene, NF-kB subunit)
- SPAG7 (sperm associated antigen 7)
- ZNF148 (zinc finger protein 148)

Down-regulated or lower (40):
ZSWIM1 AMH OXCT1 ENPP1 CPA2 GRK3 EAF2 ZXDB RITA1 CRIPT CDC16 CLTA ZWINT APC2 LDAH ZXDC PAICS CNOT6 GABRG2 COLGALT2 DNAJC22 ATP8B4 FERMT2 ADH5 CDC14B
ANKRA2 AP1M2 CIZ1 GUCY1A2 STAT5B ATG9A BATF DAXX HMGCS1 ADGRE5 TMEM242 DTNB MROH9 TRAM2 ZSCAN5A
